Set: Venetoclax Tedizolid Combination Venetoclax-Resistant GSE136032 3
Species: Homo sapiens
Database: Enrichr library RNAseq Automatic GEO Signatures Human
Study: GSE136032
Set type: genes differentially expressed between conditions of a GEO RNA-seq study

Up-regulated or higher (250):
ABCF2, AC010970.2, ACAT1, ACLY, ACTB, ADAT2, ADISSP, AHSA1, AK2, ALDH18A1, ALYREF, ANKRD30BL, ARHGAP11A, ARHGEF6, ASNS, ATAD3A, ATP5F1B, B4GALT2, BMP8B, BOP1, BRI3BP, C1QBP, C8orf33, CA2, CACYBP,
CAD, CCT2, CCT3, CCT4, CCT5, CCT7, CD74, CDC45, CLUH, COLGALT1, COX6C, CSE1L, CTPS1, CYC1, CYCS, DDX21, DDX39B, DHCR24, DHRS9, DHX33, DHX9, DKC1, DNAJA1, DNM1, DTL,
DYSF, EBNA1BP2, EIF3C, EIF4EBP1, EIF5A, ELANE, ENO1, FABP5, FAM107B, FASN, FDPS, FEN1, FKBP4, FUS, GAL, GART, GEMIN5, GOLGA8N, GPI, GRPEL1, H2AZ1, HMGB1, HMGCS1, HNRNPA2B1, HNRNPAB,
HNRNPD, HNRNPDL, HNRNPR, HNRNPU, HSP90AA1, HSP90AB1, HSPA8, HSPA9, HSPD1, HSPE1, HSPH1, IFRD2, IL32, ILF2, IPO4, IRF8, JAG2, KATNB1, KCNAB2, KHSRP, KIAA0930, LAPTM4B, LDHA, LDHB, LMNB1,
LPCAT1, LRP8, LRPPRC, LYAR, MAT2A, MCM10, MCM2, MCM3, MCM4, MCM5, MCM6, MDH2, MDN1, MIF, MRPL12, MRPL4, MSH6, MT-ATP6, MT-CO2, MT-CO3, MT-CYB, MT-ND1, MT-ND2, MT-ND4, MTHFD1,
MTRNR2L1, MTRNR2L12, MTRNR2L8, MYBBP1A, MYC, NASP, NAT10, NDUFV1, NEFH, NHP2, NKD2, NME1, NOC2L, NOLC1, NOP16, NOP56, NOP58, NPM3, NUCLEOLIN, NUDC, NUP210, ODC1, OXCT1, P4HB, PA2G4,
PAICS, PARP1, PCCB, PDHA1, PEBP1, PFAS, PGK1, PHB1, PHGDH, PM20D2, PNN, POLD2, POLR1G, PPIA, PPP1R27, PRDX3, PRKDC, PRMT1, PRPF19, PRTN3, PSAT1, PSMG1, PTBP1, PUS7, PYCR1,
PYGL, RAB44, RAN, RANBP1, RPL22L1, RRP12, RRP7A, RRP9, RUBCNL, RUVBL1, RUVBL2, SEL1L3, SERBP1, SF3A3, SF3B3, SFPQ, SH2D4A, SLC25A19, SLC25A32, SLC25A5, SLC29A1, SLC38A5, SLC39A14, SLC5A6, SLC7A5,
SNRPA, SNRPB, SOD1, SORD, SOS1, SQLE, SRM, SRPK1, SRSF1, SRSF2, SRSF7, SSB, STIP1, STMN1, STOX2, SUPT16H, TCOF1, TCP1, TEX15, TFDP1, TFRC, TIMM50, TNS1, TOMM40, TOMM5,
TONSL, TPI1, TRAP1, TRPS1, TSR1, TTLL12, TUBA1B, TUBB, TUFM, TXN, TXNDC5, UCHL5, UHRF1, UNG, UQCRQ, VARS1, VDAC1, WDR12, WDR74, XPO5, XRCC6, YBX1, YBX3, ZFHX3, ZNF354B

Down-regulated or lower (250):
MDM2, ADAR, IER5, KCNE1, CD180, TNFSF9, WASF2, HELZ2, NKG7, DPYSL3, FOS, ANGPT1, PJA2, SUCNR1, TRIM22, B2M, CD68, RRM2B, PLXNB2, BIN2, PTPN6, CTDSP2, SP110, EVI2B, DTX3L,
SAMD9, BST2, EIF2AK2, H2AC6, TYROBP, SH3BP1, SBF2, BCL3, TMT1A, NT5C2, NCOA3, EIF3E, ZFP36, LY6E, STING1, BNIP3L, H1-0, CREBBP, CYTH4, UBASH3B, TRPM4, LAIR1, NDRG1, SDCBP, PECAM1,
KLHDC7B, PNRC1, SLC2A3, PARP9, SERINC1, CTSB, ATP2B1, YPEL5, SLFN5, IRF2BP2, SAMD9L, CD86, AXL, CD44, CYTIP, ZFAND3, CDK19, ARHGEF3, CTSS, EVI2A, IQGAP1, CHD4, FOSL2, CHD2, LAPTM5,
SLA, HCK, XYLT1, NCOA2, PTK2B, HIVEP2, DDIT4, TTYH3, RAB37, HIPK3, EGR1, VIM, SCPEP1, PARP14, PTP4A3, OAS1, HSD17B11, PPP1R15A, ZFP36L2, TP53INP1, PTPRC, RPL12, CD109, TRIM25, ABCA1,
IFI16, MOV10, TRIM38, VEGFA, ARFGEF1, CIC, LGALS1, FTH1, MAP4K4, DENND5A, IL2RG, ATP2B4, ITGAL, CREBRF, JUP, RAP2A, ARNT, ISG15, GLIPR1, UBAC2, SQSTM1, STAT2, TNFRSF10B, SH3BGRL, YWHAZ,
CAPG, PSAP, CD37, CLIC1, S100A10, TNFAIP3, BHLHE40, OAS2, PLD3, IER3, PIM1, KDM6B, HLA-E, CCNG1, CD70, TLR4, RPL39, C11orf21, RNF130, LMO2, SREBF1, ATF5, IPCEF1, CD53, XAF1,
OSBPL8, DDX60, LYZ, BTG2, HLA-B, STAT1, ERBIN, IL13RA1, GAB2, HERC6, TMEM14C, ITGB5, ARHGEF40, UBC, WDR26, DRAM2, HLA-A, H1-2, JUND, MYO1G, CCL5, PARP10, LYN, FEZ1, TOP2B,
CD164, BMF, IFIT3, MX1, CLIP1, FMNL1, PTBP3, FAM13B, TXNIP, CCNA1, ANXA5, PLP2, UBALD2, CXCR4, GBP2, CAST, RAB13, AHNAK, TCEA1, DDX60L, IL10RA, MYH9, RNF213, USP9X, IFI44L,
MAP1LC3B, ELF4, ZNF436, PLSCR1, TPT1, LNPEP, CDC50A, TSC22D3, IFIH1, CD82, FLNA, ACTG1, P2RX7, PPP1R18, LASP1, SDC2, SPN, EIF1, PLEC, IRF7, SCD, PTEN, CCNI, ATP8B4, RESF1,
SARAF, MYLIP, FLOT1, HLA-C, PCBP2, APOC4-APOC2, PNRC2, SESN1, ARHGAP26, CYLD, MED13L, TRIB3, CDC42EP3, ABHD4, SLC43A2, MX2, LMNA, PLEKHO1, SNHG32, EEF1A1, IRF9, EMP3, CDKN1A, SORT1, S100A4
